Set: CPC012 NPC 24H-BRD-K81795824-10.0
Species: Homo sapiens
Database: Enrichr library LINCS L1000 Chem Pert
Set type: genes differentially expressed after treatment with a drug or compound
Resource: https://clue.io/

Up-regulated or higher (76):
- ABI2 (abl interactor 2)
- ADAM10 (ADAM metallopeptidase domain 10)
- ADH5 (alcohol dehydrogenase 5 (class III), chi polypeptide)
- ADRA1A (adrenoceptor alpha 1A)
- AFF1 (ALF transcription elongation factor 1)
- AK2 (adenylate kinase 2)
- AP2S1 (adaptor related protein complex 2 subunit sigma 1)
- ARID5A (AT-rich interaction domain 5A)
- ASRGL1 (asparaginase and isoaspartyl peptidase 1)
- ATP6V0E1 (ATPase H+ transporting V0 subunit e1)
- ATXN7L1 (ataxin 7 like 1)
- BTBD2 (BTB domain containing 2)
- BTF3P11 (basic transcription factor 3 pseudogene 11)
- C5 (complement C5)
- CABP5 (calcium binding protein 5)
- CACTIN (cactin, spliceosome C complex subunit)
- CALM1 (calmodulin 1)
- CASP10 (caspase 10)
- CBLL1 (Cbl proto-oncogene like 1)
- CCL18 (C-C motif chemokine ligand 18)
- CCL25 (C-C motif chemokine ligand 25)
- CCL27 (C-C motif chemokine ligand 27)
- CCL4 (C-C motif chemokine ligand 4)
- CD1E (CD1e molecule)
- CD40 (CD40 molecule)
- CDHR1 (cadherin related family member 1)
- COL8A2 (collagen type VIII alpha 2 chain)
- CPA4 (carboxypeptidase A4)
- CREB1 (cAMP responsive element binding protein 1)
- CROCC (ciliary rootlet coiled-coil, rootletin)
- CSGALNACT2 (chondroitin sulfate N-acetylgalactosaminyltransferase 2)
- CTF1 (cardiotrophin 1)
- CYB5R2 (cytochrome b5 reductase 2)
- CYLD (CYLD lysine 63 deubiquitinase)
- CYP2J2 (cytochrome P450 family 2 subfamily J member 2)
- CYP2W1 (cytochrome P450 family 2 subfamily W member 1)
- DCAF10 (DDB1 and CUL4 associated factor 10)
- DNAH9 (dynein axonemal heavy chain 9)
- DNAJB2 (DnaJ heat shock protein family (Hsp40) member B2)
- DPY19L2P2 (DPY19L2 pseudogene 2)
- E4F1 (E4F transcription factor 1)
- EPOR (erythropoietin receptor)
- ERLIN1 (ER lipid raft associated 1)
- FGA (fibrinogen alpha chain)
- GAR1 (GAR1 ribonucleoprotein)
- GRID2 (glutamate ionotropic receptor delta type subunit 2)
- GUSB (glucuronidase beta)
- GUSBP11 (GUSB pseudogene 11)
- GYS1 (glycogen synthase 1)
- HADHA (hydroxyacyl-CoA dehydrogenase trifunctional multienzyme complex subunit alpha)
- HDC (histidine decarboxylase)
- HFE (homeostatic iron regulator)
- IFT122 (intraflagellar transport 122)
- IMPG1 (interphotoreceptor matrix proteoglycan 1)
- JUN (Jun proto-oncogene, AP-1 transcription factor subunit)
- MAIP1 (matrix AAA peptidase interacting protein 1)
- MBNL2 (muscleblind like splicing regulator 2)
- MVB12B (multivesicular body subunit 12B)
- NOP14-AS1 (NOP14 antisense RNA 1)
- PLXNA1 (plexin A1)
- PMAIP1 (phorbol-12-myristate-13-acetate-induced protein 1)
- PPARG (peroxisome proliferator activated receptor gamma)
- PRKAG2 (protein kinase AMP-activated non-catalytic subunit gamma 2)
- PTK2B (protein tyrosine kinase 2 beta)
- RAB11B (RAB11B, member RAS oncogene family)
- RBM15B (RNA binding motif protein 15B)
- RPL18 (ribosomal protein L18)
- RRP8 (ribosomal RNA processing 8)
- SIKE1 (suppressor of IKBKE 1)
- SMC1A (structural maintenance of chromosomes 1A)
- SNCA (synuclein alpha)
- STXBP2 (syntaxin binding protein 2)
- SYNGR3 (synaptogyrin 3)
- THAP11 (THAP domain containing 11)
- TRIM13 (tripartite motif containing 13)
- UBE2C (ubiquitin conjugating enzyme E2 C)

Down-regulated or lower (25):
- AASS (aminoadipate-semialdehyde synthase)
- ABHD6 (abhydrolase domain containing 6, acylglycerol lipase)
- ABI2 (abl interactor 2)
- ALG12 (ALG12 alpha-1,6-mannosyltransferase)
- ARHGAP28 (Rho GTPase activating protein 28)
- ASPH (aspartate beta-hydroxylase)
- ATF7IP (activating transcription factor 7 interacting protein)
- ATP6V0E1 (ATPase H+ transporting V0 subunit e1)
- CDK10 (cyclin dependent kinase 10)
- CEP57 (centrosomal protein 57)
- CPOX (coproporphyrinogen oxidase)
- DDX31 (DEAD-box helicase 31)
- DIPK2B (divergent protein kinase domain 2B)
- DNPEP (aspartyl aminopeptidase)
- ECEL1 (endothelin converting enzyme like 1)
- EHD2 (EH domain containing 2)
- IFFO1 (intermediate filament family orphan 1)
- IGKC (immunoglobulin kappa constant)
- IL16 (interleukin 16)
- KIF17 (kinesin family member 17)
- LY75 (lymphocyte antigen 75)
- PRPF18 (pre-mRNA processing factor 18)
- TGFB1 (transforming growth factor beta 1)
- TM4SF1 (transmembrane 4 L six family member 1)
- UBR7 (ubiquitin protein ligase E3 component n-recognin 7)
